Organism: Homo sapiens
Source: Enrichr library LINCS L1000 Chem Pert
Set type: genes differentially expressed after treatment with a drug or compound
Resource: https://clue.io/

Up-regulated or higher (146):
- ABAT (4-aminobutyrate aminotransferase)
- ABCG1 (ATP binding cassette subfamily G member 1)
- ACKR3 (atypical chemokine receptor 3)
- ADH1C (alcohol dehydrogenase 1C (class I), gamma polypeptide)
- AGR2 (anterior gradient 2, protein disulphide isomerase family member)
- ALDH7A1 (aldehyde dehydrogenase 7 family member A1)
- AMACR (alpha-methylacyl-CoA racemase)
- ANKRD10 (ankyrin repeat domain 10)
- AOC1 (amine oxidase copper containing 1)
- ARL6IP5 (ARF like GTPase 6 interacting protein 5)
- ATP6V0E1 (ATPase H+ transporting V0 subunit e1)
- ATP9A (ATPase phospholipid transporting 9A)
- BASP1 (brain abundant membrane attached signal protein 1)
- BEX1 (brain expressed X-linked 1)
- BST2 (bone marrow stromal cell antigen 2)
- BTG2 (BTG anti-proliferation factor 2)
- CAPG (capping actin protein, gelsolin like)
- CBLB (Cbl proto-oncogene B)
- CCNG2 (cyclin G2)
- CCPG1 (cell cycle progression 1)
- CD24 (CD24 molecule)
- CD55 (CD55 molecule (Cromer blood group))
- CDH17 (cadherin 17)
- CDK19 (cyclin dependent kinase 19)
- CDKN1C (cyclin dependent kinase inhibitor 1C)
- CDKN2C (cyclin dependent kinase inhibitor 2C)
- CEACAM6 (CEA cell adhesion molecule 6)
- CEBPA (CCAAT enhancer binding protein alpha)
- CELF2 (CUGBP Elav-like family member 2)
- CEP350 (centrosomal protein 350)
- CFB (complement factor B)
- CFTR (CF transmembrane conductance regulator)
- CLDN3 (claudin 3)
- CRISP3 (cysteine rich secretory protein 3)
- CRYM (crystallin mu)
- CTSA (cathepsin A)
- CYBA (cytochrome b-245 alpha chain)
- DECR1 (2,4-dienoyl-CoA reductase 1)
- DHX40 (DEAH-box helicase 40)
- DUSP10 (dual specificity phosphatase 10)
- EHF (ETS homologous factor)
- ELF3 (E74 like ETS transcription factor 3)
- ENPP4 (ectonucleotide pyrophosphatase/phosphodiesterase 4)
- ERBB2 (erb-b2 receptor tyrosine kinase 2)
- ERBB3 (erb-b2 receptor tyrosine kinase 3)
- FAM117A (family with sequence similarity 117 member A)
- FBN2 (fibrillin 2)
- FCGBP (Fc gamma binding protein)
- FOLR1 (folate receptor alpha)
- FOXO3 (forkhead box O3)
- FOXO4 (forkhead box O4)
- GOLGA8H (golgin A8 family member H)
- GOLPH3L (golgi phosphoprotein 3 like)
- GSDMB (gasdermin B)
- H2AC6 (H2A clustered histone 6)
- H2BC5 (H2B clustered histone 5)
- HBP1 (HMG-box transcription factor 1)
- HLA-B (major histocompatibility complex, class I, B)
- HLA-E (major histocompatibility complex, class I, E)
- HMOX1 (heme oxygenase 1)
- HSD17B11 (hydroxysteroid 17-beta dehydrogenase 11)
- HSPB1 (heat shock protein family B (small) member 1)
- IDS (iduronate 2-sulfatase)
- IFI6 (interferon alpha inducible protein 6)
- IFIT1 (interferon induced protein with tetratricopeptide repeats 1)
- IRF9 (interferon regulatory factor 9)
- ISG20 (interferon stimulated exonuclease gene 20)
- KCNMA1 (potassium calcium-activated channel subfamily M alpha 1)
- KLF5 (KLF transcription factor 5)
- KLHL24 (kelch like family member 24)
- LCN2 (lipocalin 2)
- LDLRAD4 (low density lipoprotein receptor class A domain containing 4)
- LXN (latexin)
- LY75 (lymphocyte antigen 75)
- MAGED1 (MAGE family member D1)
- MAGED2 (MAGE family member D2)
- MAPT (microtubule associated protein tau)
- MFAP5 (microfibril associated protein 5)
- MKRN1 (makorin ring finger protein 1)
- MME (membrane metalloendopeptidase)
- MMP12 (matrix metallopeptidase 12)
- MVP (major vault protein)
- MXI1 (MAX interactor 1, dimerization protein)
- MYB (MYB proto-oncogene, transcription factor)
- N4BP2L2 (NEDD4 binding protein 2 like 2)
- NNT (nicotinamide nucleotide transhydrogenase)
- NUPR1 (nuclear protein 1, transcriptional regulator)
- OLFM4 (olfactomedin 4)
- ORAI3 (ORAI calcium release-activated calcium modulator 3)
- PBXIP1 (PBX homeobox interacting protein 1)
- PDCD4 (programmed cell death 4)
- PDK4 (pyruvate dehydrogenase kinase 4)
- PDZK1IP1 (PDZK1 interacting protein 1)
- PHYH (phytanoyl-CoA 2-hydroxylase)
- PIK3C2B (phosphatidylinositol-4-phosphate 3-kinase catalytic subunit type 2 beta)
- PIK3IP1 (phosphoinositide-3-kinase interacting protein 1)
- PIK3R1 (phosphoinositide-3-kinase regulatory subunit 1)
- PIK3R3 (phosphoinositide-3-kinase regulatory subunit 3)
- PLCB4 (phospholipase C beta 4)
- PNMA2 (PNMA family member 2)
- PROM1 (prominin 1)
- PTCH1 (patched 1)
- PTPRF (protein tyrosine phosphatase receptor type F)
- QPRT (quinolinate phosphoribosyltransferase)
- RARRES1 (retinoic acid receptor responder 1)
- REG1A (regenerating family member 1 alpha)
- REPIN1 (replication initiator 1)
- RNF103 (ring finger protein 103)
- SAT1 (spermidine/spermine N1-acetyltransferase 1)
- SELENBP1 (selenium binding protein 1)
- SERPINB1 (serpin family B member 1)
- SESN1 (sestrin 1)
- SH3BGRL (SH3 domain binding glutamate rich protein like)
- SLC26A2 (solute carrier family 26 member 2)
- SLC34A2 (solute carrier family 34 member 2)
- SLC44A4 (solute carrier family 44 member 4)
- SLC4A4 (solute carrier family 4 member 4)
- SLC67A1 (solute carrier family 67 member 1)
- SLPI (secretory leukocyte peptidase inhibitor)
- SOX4 (SRY-box transcription factor 4)
- SYNE2 (spectrin repeat containing nuclear envelope protein 2)
- SYT17 (synaptotagmin 17)
- TGM2 (transglutaminase 2)
- TMC5 (transmembrane channel like 5)
- TMEM59 (transmembrane protein 59)
- TNFSF10 (TNF superfamily member 10)
- TOX3 (TOX high mobility group box family member 3)
- TPP1 (tripeptidyl peptidase 1)
- TRPM4 (transient receptor potential cation channel subfamily M member 4)
- TSC22D3 (TSC22 domain family member 3)
- TSPAN31 (tetraspanin 31)
- TST (thiosulfate sulfurtransferase)
- TTC3 (tetratricopeptide repeat domain 3)
- TUBA1A (tubulin alpha 1a)
- UCP2 (uncoupling protein 2)
- VAT1 (vesicle amine transport 1)
- VIM (vimentin)
- VPS13B (vacuolar protein sorting 13 homolog B)
- WDR13 (WD repeat domain 13)
- WDR45 (WD repeat domain 45)
- WDTC1 (WD and tetratricopeptide repeats 1)
- WFDC2 (WAP four-disulfide core domain 2)
- YPEL5 (yippee like 5)
- ZBTB18 (zinc finger and BTB domain containing 18)
- ZKSCAN1 (zinc finger with KRAB and SCAN domains 1)
- ZNF185 (zinc finger protein 185 with LIM domain)

Down-regulated or lower (128):
ABCE1, ADAM9, AGPAT5, ANXA1, APOBEC3B, AQP3, AREG, ARHGDIA, ASNS, BOP1, BTG3, BYSL, C1QBP, C7, CA12, CALM3, CAV1, CCDC85B, CCNA2, CD320, CD36, CDC25A, CDC6, CDK1, CEMIP,
CENPU, CEP55, CHEK1, CIT, CPE, CSE1L, CSRP1, CTNNAL1, DDX21, DHCR7, DKK1, DPH2, DPT, DTL, DUSP6, EFEMP1, EGR1, EIF1AX, ELOVL6, ENG, EREG, EXO1, FABP5, FAM216A, FEN1,
FOSL1, FST, GAL, GINS1, GINS2, GJA1, GRWD1, HSP90AB1, HSPA8, HSPD1, IARS1, IER3, IFRD2, INPP1, ITGB5, KCTD12, LPAR1, LPAR6, MAD2L1, MCAM, MCM10, MCM3, MCM4, MCM6, ME2,
MELK, MRTO4, MTHFD2, MYBL2, MYC, NCAPD3, NELL2, NLE1, NME1, NOL6, NOLC1, NOP16, NOP56, NPM1, ODC1, PAICS, PAK1IP1, PCLAF, PCNA, PHLDA1, PLK1, POLE2, POLR1G, PPAT, PPIF,
PRIM1, PRPF4, PUM3, PYCR1, RAD51, RAN, RFC3, RIOX2, RPS4Y1, RRM2, RRP12, RRS1, SCGB2A2, SHC1, SHCBP1, SLC35F2, SLC43A3, SQLE, SRM, SRSF2, TCP1, TLR4, TMX2, TPM4, TPX2,
TRIP13, TYMS, UBE2S

Set: LJP009 HT29 24H-PD-0325901-0.04
